# MIR34A OE human GSE7754 sample 672

Organism: Homo sapiens
Source: Enrichr library Gene Perturbations from GEO
Set type: genes differentially expressed after knockdown, knockout, mutation or overexpression of the named gene
Resource: http://www.ncbi.nlm.nih.gov/geo/

Up-regulated or higher (326):
TPI1, PPIF, KRTAP3-1, COX4I1, HNRNPA1P10, CKS2, POLR2H, NEDD8, HSPB1, PBK, H2AZ1, PRELID1, SRSF3, ID3, SNRPF, MRPL13, FABP5, HMGN3, PRDX6, TPX2, GINS1, PDIA4, EIF4A1, CCT3, TMSB15A,
SOD1, CEP55, MT-ND4, SNRPA, RRM2, KIF20A, STIP1, OAZ1, UBE2S, HNRNPA3, PHB2, MRFAP1, RPS2, TTK, DKK1, SKP1, NDUFS5, HSBP1, PGK1, FBL, TOMM22, ANLN, TMSB10, CDKN3, DCAF6,
IFITM3, CDCA3, DYNLL1, TRIP13, POMP, CDK2AP1, HNRNPR, SLIRP, TYMS, PRKACB, TUBA1A, VDAC3, UBE2T, NONO, HNRNPA1, RACGAP1, HSPA1B, ATP1B3, DCTPP1, GLO1, UQCRQ, MELK, CRABP2, IARS1, DNAJB1,
EIF3CL, NDUFB9, MARCKSL1, PTTG1, DANCR, MRPL36, GSTP1, ATP5MC3, ZWINT, DDX39B, SLC39A10, S100A4, MT-CO1, SRSF6, CFL1, HDGF, MT-CO2, TUBB6, RUMY4, GSTO1, POLR2L, ZNG1A, FEN1, CENPW, GMNN,
CLU, CDK1, ACTG1, SLC20A1, HNRNPK, H3P6, NDUFAB1, XRCC6, MAD2L1, TUBA1C, HSP90B1, DBI, PRDX3, YWHAQ, PFN1, TXN, CIAO2A, COX6B1, UBA1, CCT4, PARK7, SLC25A5, CCT2, EMG1, EIF4G1,
GGCT, HMGB1, RRM1, ACTB, PAICS, PTMA, CBX1, ODC1, TUBB4B, SRSF2, NHP2, PTDSS1, LY6E, VRK1, BUB1B, UBC, TUFM, RBBP7, MIF, TRIB1, NDUFA1, TRMT5, AHCY, DHX15, PCLAF,
SRSF9, KITLG, SACK1D, MCM7, CKB, UHRF1, LDHB, HSP90AB1, APEX1, PTGES3, ENO1, SMC4, TCF7L2, RUVBL2, KIF2C, HACD3, SNRPB, AP2S1, LBR, MAGEB2, TALDO1, LOC728825, PALLD, CHORDC1, ERH,
CDC20, ATP5PF, MIR1244-3, HNRNPAB, MT-ND2, CACYBP, NQO1, PEBP1, PRDX1, BEX3, SNRPD2, RHOA, CCT8, C1QBP, TMA7, RPA3, PPP1CC, LAP3, BZW2, UBE2C, ECT2, GAPDH, CBX3, SNRPG, SEC31B,
RUVBL1, ETFA, HNRNPH1, ALYREF, NUTF2, ATP5MF, HNRNPA2B1, NAA38, TMEM14A, ALDOA, RPLP0, PSMB3, PCNA, TRIM28, COX6A1, SRP9, TOP2A, HSPD1, RANBP1, HMGB2, NMU, HSPE1, PSMD14, PON2, EIF3D,
PRDX2, SOX4, COX7A2, PSMB1, MID1, MCM3, HNRNPL, NME1-NME2, ATP5MK, NOP10, CALM2, ILF2, ATP5F1B, RPSA, PSMD2, NUSAP1, DEPDC1, MYL6, CYB5B, MCM4, LGALS1, UFD1, HMGN2, PKM, SUMO2,
GCSHP5, PPA1, HSP90AA1, CAPNS1, BUB3, RFC4, TOMM5, ARL6IP1, NOP58, CCT7, PGAM1, PRMT1, PTBP1, PRC1, CCNB1, TUBB3, SRP14, TUBA1B, CCT5, EEF1A2, RAN, NPM1, SF3B1, MCM2, XRCC5,
NUCLEOLIN, PSMA1, GPI, SLC25A3, PPIA, HSPA8, S100A10, NME1, CTNNB1, BAG3, TRMT112, EIF4H, COX6C, SNRPD3, ORC6, EIF4A3, SNRPD1, S100A6, JPT1, CPOX, PSMB5, MT-ND3, TMPO, SRSF1, PABIR2,
TUBG1, PSMA4, GGH, KPNA2, YBX1, FAT1, OAT, CLDND1, LDHA, MDH1, HAT1, DNAJA1, LAPTM4B, TUBB, TK1, MCM6, SUMO4, SLBP, CHCHD2, ATP5F1A, BMP4, NCAPG, PDLIM5, UBE2N, EIF5A,
YWHAB

Down-regulated or lower (274):
OCIAD2, S100A14, ERRFI1, RAB5A, NFIL3, HMGA1, RPS25, TIMP1, EPCAM, TIPARP, SNHG32, RSL24D1, RPS7, NOL12, RHOF, RPL3, TAF1D, TMEM230, TMEM158, SMURF2, KRTAP2-3, RAC2, RPS29, NFKBIZ, EIF3H,
TRIM8, EIF1, LOC100505584, H2BC12, ARHGEF2, PSAT1, RPS8, MT2A, TOX2, ALAS1, LARS1, NORAD, PLAU, ASPH, DUSP5, CDKN1A, CPE, NGRN, NARS1, RPL28, GDF15, JUND, FTH1, SNHG6, AREG,
GPX1, EEF2, TOMM20, KRT19, TGFA, GARS1, MSN, TSPAN13, CAPRIN2, RPS4X, HLA-B, THAP9-AS1, TNFRSF12A, SEMA4B, GALNT12, HLA-C, RPL29, ZFAND1, MT1H, C11orf68, NDRG1, RPL9, RPS19, GPRC5A, HSPA5,
PFDN2, TMED10, SERPINE2, CEBPB, SSR4, HLA-J, NACA, SNHG1, MT1F, SMIM26, SNHG29, TRIM25, CALB2, RPL27, MT1HL1, RNF11, ASS1, MT1X, ALDH1A3, RPL18AP3, RPS9, HERPUD1, MLPH, TNFRSF10B, RPS16,
RPS13, MARS1, ANXA5, AXL, SOX9, EBAG9, SLC25A6, RPL36A, CMTM7, RPL12, ADIRF, NFKBIA, ZFAS1, MYL12B, BIRC2, PKIB, MKNK2, TRIB3, FGF19, FXYD5, GCH1, TOMM7, RPL14, GADD45A, DNAJB9,
FOSL1, CAPN2, GTF3A, DDIT4, TRIOBP, S100A16, PSAP, EPB41L4A-AS1, DUSP6, RPL11, NAP1L1, S100A13, PYCR1, ATP5IF1, GOLT1B, ID1, UAP1, MT1E, CTSB, RCN1, XPOT, BEX2, SEPHS2, RPL31, RBCK1,
RPL37, IER3, CSTA, UBA2, EZR, RPS23, KIAA1191, RPS11, SLC7A5, KLF4, HLA-A, TNFRSF6B, AP3S1, CEBPG, AARS1, RPL15, YBX3, IRF2BP2, RPL19, MALAT1, H1-0, ESRP1, RPS6, EIF4EBP1, RPL26,
SH3KBP1, NSA2, S100A11, LAPTM4A, FHL2, PGM1, GSS, EIF2S2, DNTTIP1, ASNS, B2M, CCNI, TOP1, BCAR3, TMEM14C, ISCU, RPS14P3, LAMC2, ITGA3, CDK5RAP3, BAIAP2L1, LTAP1, ATF4, EEF1G, EEF1B2,
GNG5, CNBP, TSTD1, RPL23, ANXA3, TRNP1, STK39, C19orf33, GLUD1, RAB6A, RPL35A, PNRC1, BLVRB, RPL34, SDC4, ITGB1, PRDX5, BOD1, IFNGR2, EEF1A1P9, BTG1, TMSB4X, CCNG1, RPL7, SNHG8,
RPL22, CXCL8, GOLGA5, GAS5, SAT1, CDH3, SERP1, IRF2BPL, CD55, FTL, RPL13, STN1, TSC22D1, NSMCE1, C17orf58, CRY1, HLA-F, CLDN7, RPL21, RPL32, MTHFD2, RPS17, HLA-G, JTB, RPL13AP6,
IER2, MT1G, RPL4, SPINT2, RPS12, CIB1, POLR3GL, RPL30, YARS1, NFE2L1, PMAIP1, RPL36, ATRAID, PHLDA1, ELK3, RRAS, RPL17, TTC19, KRT10, MAP1LC3B, GORASP2, CCNB1IP1, FTH1P5, ANKRA2

Study: GSE7754
